Organism: Mus musculus
Source: Enrichr library RNAseq Automatic GEO Signatures Mouse
Set type: genes differentially expressed between conditions of a GEO RNA-seq study

Up-regulated or higher (250):
Tspan5, Ptn, Medag, Casp12, Casp4, Thbs2, Fam43a, Pdgfra, Igfbp6, Pdp1, Atoh8, Acsl1, Vwa5a, Gas1, Lpl, U90926, Ms4a4d, Nsg1, Emilin2, Tgfbr3, Ly6c1, Igsf10, Ifit2, Dkk3, Olfml3,
Ptgfr, Trabd2b, Ifitm3, Efemp1, Arhgef10, Ly6a, Gypc, Lama4, Nat8f3, Foxred2, Stom, Rassf2, Cebpb, Shc2, Trem2, Fbln5, Nek6, Ugt1a6b, Man2a1, Arrdc3, Slco2a1, Scara5, Pmp22, Arhgap19, Ifi202b,
Vcam1, Ralgds, Ctxnd1, Rnase10, Ptgir, Abcc3, Cxcl5, Ccl7, Gstm1, Ppp3ca, Apln, Fosl2, Kitl, Smad3, Mrgprf, Tnr, Loxl1, Galnt9, Lgals9, Pdxk, Dpy19l1, Csad, Ttyh2, Zfp503, Abcd2,
Pik3r1, Tspyl4, Peli2, Fgf10, S1pr3, Lvrn, Socs3, Cav1, Fgfr2, Sfrp2, Gpc6, Cdkn2c, Fam13c, Rassf8, C1s1, Id2, Lpar1, Rgma, Mitf, Pdcd4, Bcl3, Macrod1, Cyp1b1, Eml1, P2rx4,
Sned1, Slc1a3, Mmp19, Nlrc3, Prelp, Fgf7, Ctdsp2, Mab21l1, Rhou, Ank3, Pcx, Ptchd4, Rbpms, Cd34, Adamts5, Ugt1a6a, Osmr, Kcna4, Aqp5, Opcml, Selenop, Ngly1, Bdkrb1, Calhm5, Sparcl1,
Col4a6, Asb4, Recql, Ifi204, Etv1, Tmem176b, Tmem106b, Nrn1, Prrx2, Gria1, Jade2, Idh1, Gas7, Nr2f1, Ugt1a7c, C1ra, Spp1, Sgpp1, Pla2r1, Chi3l1, Ngef, Ifi211, Tmem106a, Adh7, Trib2, Oxct1,
Timp2, Xdh, Cdo1, Pik3r5, Enpp2, Nfia, Filip1l, Ivd, Siglecg, Rcan2, Tpcn2, Slc12a2, Grb14, Aqp1, Fer, Osr1, Csf2rb, Pam, Rasl11a, Plpp3, Prkar2b, AW551984, Il1r1, Vegfd, Svep1,
Galnt13, Hgf, Gpr176, Zhx1, Twist2, Tmem176a, Pak3, Il1rap, Cdsn, Ifitm1, Cebpd, Il13ra1, Fam131b, Cp, Pcolce, Rgs4, Bmper, Cyp2f2, Ppp1r12b, Adgra2, Steap2, Rab7b, Slit2, Akr1c18, Adam23,
Cdc42ep3, Tlr2, Adm, Aldh3a1, Cdc42ep2, Dlk1, Ephx1, Gtf3c5, Ptges, Arhgap18, Rab3c, Cdk2ap1rt, Sod2, Sbsn, Steap4, Ccn5, Slpi, Colec12, Ptx3, Sirpa, Saa3, Serpina3g, Mylk, Islr, Akr1c14,
Crabp1, Spry3, Cytip, Il6st, Nadk2, Cck, Celf2, Slit3, Adamts2, Id3, Serpina3n, Spidr, Rnf144a, Smarca2, Cyb5a, Nlrp2, C3, Spon2, Dcn, St3gal1, Fnbp1, Eya1, Rbpj, Prrx1

Down-regulated or lower (250):
Mims2, Apol9b, Col5a3, Hip1r, 4930486L24Rik, Abcb1a, Tes, Slc20a1, Itga3, Ak1, Mllt11, Gjb3, Gm10220, Prss23, Nupr1, Nkain1, Zdhhc16, Fgd3, Atp6v1g1, Lonrf1, Ptgs2, Schip1, Cgn, Efna1, Mmp13,
Relt, Pim1, Skil, Megf10, Etv4, Il1rn, Whrn, Skint7, Pold4, Efnb1, BC021767, Myo7a, Atp13a4, Plau, Rdh10, Inhba, Rnf19b, Hmgcll1, Bmp1, Hectd2, Hmcn2, Vamp5, Rflnb, Inava, Crlf1,
Dusp4, Cgref1, Irak2, Chst2, Neu1, Cdh2, Hsd3b7, Sorcs2, Gprc5a, B4galt7, Cttnbp2nl, Plk3, Alcam, Acsbg1, Plod2, Trib3, Myl9, Oacyl, Cfi, Dyrk3, Serpinb2, Nuak2, Tnfrsf12a, Ggct, Bhlhe40,
Gpr149, Gask1b, Lgr6, Igfbp7, Serpina3i, Fxyd5, Col27a1, Ppp1r13l, Pik3r6, Fuca2, Fgf2, Ccng2, Ctla2b, Tmcc3, Ctsf, Olr1, Clcf1, Edn1, Sco2, Ttll5, Tubb3, Clu, Celf4, Pdzrn3, Pepd,
Fads3, Ehbp1l1, Map2k1, Klhdc8a, Or6c212, Smad7, Lipg, Ppp1r15a, Arl4c, Plaat3, Lurap1l, Adam12, Csk, Dynap, Sh3bp2, Lif, Notch4, Epha2, Jup, Prss46, Sema4f, Pip4k2a, Acta2, Wnt9a, Procr,
Aldh1l1, Smtn, Gm8113, Sema7a, Slc25a37, Il11, Gars1, Gadd45g, Tnnt2, Serpine1, Mmd, Pdlim1, Eva1a, Tjp2, Ercc1, Endod1, Tmem150a, Pde1b, Hr, Plin2, Sphk1, Gm10941, Vasp, Klhl21, Tgif1,
Gadd45a, Tmem268, Adarb1, Wwp2, Nuak1, Tll1, Tgm2, Mmp10, Gng11, Coq10b, Plaur, Ngf, Dbndd2, Nabp1, Rgs16, Tgfb1, Anxa8, Tmem151a, Ccn2, Rcor2, Unc5b, Ankrd37, Denr, Tmsb4x, H2bc4,
Itgb3, Pvr, Dzip1l, Spsb1, Isg15, Tns3, Gsto2, Snx30, Itga5, H1f3, Wfdc8, Dtx4, Atg9b, Prkx, Adamts6, Shroom2, Pmaip1, Mdm2, Vegfc, Kctd11, Fam110c, Pdlim7, Pmepa1, Marcksl1, Tuft1,
Timp1, Kcnn4, Fstl3, Tmcc2, Ctsw, Dusp5, Vegfa, Tmbim1, Cdh11, Egr2, Dusp9, Tcim, Tmeff1, Rasa4, St6galnac4, Jam2, Bpifc, Col7a1, Ccl5, Macc1, Ddit4, Cnnm4, Las1l, Trim29, Plppr3,
Gjb4, Hbegf, Rhob, Tpsab1, Lamc2, Mical1, Il12rb1, Foxc2, Lamb3, Thbs1, Prkg2, Lman1l, Tagln, Nckap1l, Jag1, Spring1, Pdgfa, Csrnp1, Furin, Klhl30, Creb3l1, Zfand2a, Maff, Hes1, Havcr2

Set: Plk1 Bi6727 Transforming Tgfb1 GSE142732 1
Study: GSE142732
